# Etoposide-100 mg/kg in Corn Oil-Rat-Spleen-0.25d

Organism: Rattus norvegicus
Source: Enrichr library DrugMatrix
Set type: genes differentially expressed in rat or human cells and tissues after a compound
Resource: https://ntp.niehs.nih.gov/drugmatrix/

Up-regulated or higher (305):
Mgmt Ctss Nr1h3 Cops9 ELA2 RT1-DMb C1qb Rpl10a Fabp4 Itm2c Tcp1 Usp3 Fmnl1 Clu Ets1 S100a4 Ptp4a3 Nisch Rps10 Col4a1 Nap1l4 Cnn2 Znrf1 Zcchc7 Ccl6
Gp2 Psme2 Dennd4b RGD1561181 Acta2 Cd53 Nop53 Septin1 Snw1 Mrpl17 Itgb2 Copz1 Cyb561a3 Thada Ldha Cd63 Cr1l Pitpnb Gnb1 B3GNT1 Ostf1 Smap2 Vim Rasa3 Ly86
Capg Ptcd3 C17h6orf62-ps1 Srsf5 Cd36 Arhgdib RT1-Da Hck Eif3g Cp Shisa5 Tars1 Lyz2 Cela1 Rps7-ps20 Rps5 Eef1g Myadm Tmem204 Pgk1 Akr1a1 Ramp2 Selenop P4hb Atp5mc2
Cd74 Ptpn18 Rps19 Bri3 Dusp3 Dnpep Gpnmb Plac8 Il2rg Rack1 Rpl23 Rps3a Dpp7 Lrp1 Clns1a Atp6v1c1 Cpa1 Lcp1 Tmem50a Cox7a2l Skap2 Osbpl9 Wdr1 Fth1 Lamp1
Stat3 Rpl32 Ppp2cb Rpl12 LOC100910973 Tnip1 Irf7 Hmgn3 Eef2 Apoe Ap2m1 Rab11a Mfge8 Rassf5 Cfl1 Erp29 Tyrobp Pgam1 Cotl1 Prkd3 Degs1 Tpp1 Fcmr Tpm4 Rab29
Psme1 Tagln2 Flna Aif1 Cpb1 Pkn1 Stk10 Tspan3 Fcna Ltbp4 Gstp1 Htra1 Maf Plbd2 Rps8 Cd5 Irf2bpl Atp5mc3 Abcc1 Myo1g Ctrl Pla2g1b Ppp3ca Gda Nek7
Chd3 Gpsm3 Ybx1 Selenow Rhog Ppp1r18 Dnase1l3 Tns1 Prr13 Cnp Pnrc1 Sub1 Rbm39 Gstt3 Plcg1 Ptprj Unc93b1 Mxd4 Eln Gmfg Phlda3 Cxcl12 Pitpnm1 Psmb9 Uhrf2
Slc25a36 C1qa Cstb Macroh2a1 Pttg1ip Il16 Git2 Ttyh3 Cnpy3 Glul Septin9 Sdcbp Serf2 Prex1 Slc40a1 Lgals3 Coa5 Tgm2 Rere Irf1 Rps6 Stk38 Larp4b Arhgap45 Pik3cd
Adgre5 Eef1b2 Arap1 C18h18orf32 Septin4 Txnip Fcgr3a Pan3 Mpnd Hnrnpk Pcolce Cxcl9 Rpl29 Kmt5c Ube2z Prkd2 Wbp2 Pts Rnpep Sptbn1 Snx5 Etnk1 Use1 Cbfb Cd37
Pdia3 Kansl2 Rnf10 Btf3 LOC641523 Zeb1 Limd2 Arhgef18 Rpl35a Hspa8 Wipf1 Tcf7 Tln1 Atp2b1 Mrfap1 Hmox1 Icam2 Notch2 Psmb3 Alas2 Stat2 Serp1 Acp5 Rpl6 Lrg1
Coro1b Pnp Rarres2 Msl2 Rnaset2 Jtb Sycn Clic2 Clic5 Ppp1cc Myh9 Csde1 Lmbrd1 Arl5c Laptm4b Traf3ip3 Samd9 Vps29 Hnrnpa1 Clps Atp1b1 LOC120101643 Puf60 Psmb10 Fnbp4
Klf6 Ifngr1 Jak3 Lsp1 Vdac2 Arhgef3 Son Abi3bp Eif5 Marcksl1 Zfp36l1 Rraga Ptprc Csrp1 Gga3 Gpx3 Lck Fbln5 LOC366772 Laptm5 Sparc C1qc Lat Cdc42 Cnot8
Npc2 Rps15 Hspa5 Bin1 Hip1r

Down-regulated or lower (295):
Abcb10, Abcb6, Abhd8, Abi1, Abtb2, Acyp1, Adora3, Adra1b, Akap4, Alad, Alox15, Alpk3, Als2cl, Anapc2, Anp32e, Araf, Arf5, Arhgap11a, Asic3, Asns, Asxl1, Atad2, Atosb, Atp1a3, Atp5mf,
Atp5po, Aurkb, B3gnt7, Baat, Banf1, Bcas2, Bola3, C9h2orf69, Ca2, Capn15, Capn9, Cbx5, Ccna2, Cd48, Cdc45, Cdca8, Cdk1, Cdkn2c, Ceacam9, Cenpe, Cenpt, Chst10, Ciao2b, Ckap5, Cks2,
Cndp1, Coq3, Cpeb4, Cyb5a, Cycs, Cyp1a1, Cyp2c22, Dapk1, Dazap1, Dbndd2, Ddx24, Dek, Dhrs1, Dhrs11, Dlgap5, Dnajc9, Dohh, Dpf1, Dpm2, Dusp2, Dusp7, Dut, Eef1e1, Efnb3, Eif2s2,
Eif4a1, Eif4e2, Emb, Emc6, Exoc3l4, Faap24, Fam111a, Fam117a, Fam174a, Fam89b, Fech, Fn3k, Foxa3, Foxn3, Fzd5, Gadd45a, Gata1, Gatad2b, Ghdc, Gins1, Gldc, Glod5, Gpha2, Gss, Gsta2,
Guk1, Gypc, H2ax, H2az2, Hal, Haus4, Hdac1, Hemgn, Hipk1, Hk1, Hmbs, Hmga2, Hmgb2, Hmgn1, Hnrnpm, Hprt1, Hrg, Hrk, Ibsp, Ifrd2, Incenp, Inhbe, Iqgap3, Isca1, Isca2,
Jchain, Jkamp, Jun, Katnbl1, Kcna2, Kcnn4, Kel, Kgd4, Khk, Kif15, Kifc1, Klhl22, Kmt2b, Kti12, Lage3, Leng9, Lig1, LOC120102456, Lrba, Lyl1, Mag, Mbd3, Mcm5, Med1, Mgat3,
Minpp1, Mki67, Mmp14, Mmp2, Mob2, Mpst, Mrpl53, Mrps5, Mthfd2, Mtus1, Muc17, Mybl2, Myo9a, Ncapd2, Ndufb11, Ndufb5, Nedd4l, Net1, Neu2, Nfe2, Nipsnap3a, Nlgn2, Nptxr, Nudt4, Nxt1,
Or7a38e, Orc6, Orm1, P2rx2, Pabir1, Pacc1, Papss1, Pcbp1, Pck2, Pcmtd2, Pcna, Pcsk7, Pcyt1a, Pdcd6ip, Pecr, Perp, Pgap6, Pip5k1b, Pip5k1c, Pkd2, Pklr, Pld2, Pola2, Polr2i, Popdc2,
Ppm1f, Ppp1r9b, Ppp4r3a, Prdx2, Prdx4, Prf1, Prph, Prpsap2, Psmb7, Psmd11, Ptpa, Ptpn7, Racgap1, Rai14, Ran, Rec114, Rfc3, RGD1563521, RGD1564906, Rgr, Rhoc, Rmnd5a, Rpl39, Rps11, Rps17,
Rpsa, Rrm1, Rrp7a, S100b, Sars1, Scn4a, Septin5, Serpina3m, Serpini2, Sert1, Setd1a, Shmt2, Slc16a1, Slc25a21, Slc4a1, Slc6a18, Slc7a7, Slk, Smad5, Smco4, Smox, Snrnp27, Snrpb, Snx3, Sod1,
Spc24, Spon2, Src, Srd5a3, Srrm2, Ssna1, Sstr2, Stmn1, Stmp1, Stradb, Stx1b, Swi5, Tacr1, Tcf19, Tcp11l2, Tfrc, Thpol1, Tjap1, Tln2, Tmcc2, Tmem14c, Tnf, Tnfsf12, Top1, Tpsb2,
Tpt1, Trappc1, Trnt1, Tsc22d4, Tubb4b, Ucp2, Unc119, Urah, Urod, Usp2, Vamp2, Vamp4, Vipr1, Vps51, Xpo1, Xpo7, Ypel4, Ywhah, Zfyve21, Zranb3
